Organism: Homo sapiens
Source: Harmonizome dataset Tahoe Therapeutics Tahoe 100M Perturbation Atlas
Set type: drug perturbation
Association: gene-drug perturbation associations by differential expression of gene following drug perturbation
Measurement: gene expression by RNA-seq

Increased expression (100):
MT2A RPS12 FTL RACK1 RPL36 RPS19 RPL37A RPL23 RPL12 RPL26 RPS3 RPL11 TPI1 B2M RPL37 ENO2 HMGA1 RPL31 RPL35A RPS27 SLK PLIN2 HLA-A ANGPTL4 KLF6
RPS17 TMSB10 RPS6 RPL18 ZFP36L1 NR2F1 IFITM1 RPL3 FAM162A RPL27 PCDH1 IFITM3 RPL17-C18orf32 RASSF8 RPS2 RPL30 IFI6 RPL35 DHRS7 RPS14 F2R IFIT1 SEMA3A TNFRSF6B HLA-B
BNIP3L RPS7 UBXN4 MT1E GPX4 NDRG1 RPL13A RPL9 NFKBIA SERPINA3 RPL4 TOMM20 RPL21 GYS1 RPL10A ARLN HLA-C H1-0 SOX9 RPL34 PLAU HMOX1 NACA PPP1R15A IGFBP6
RPS26 GADD45GIP1 DSTN IFITM2 PLEKHA4 SEC62 PLEC PODXL ISG15 TMSB4X CALD1 YWHAH DDX41 CAMLG RAD50 CD46 EGR1 SNX3 PSMA7 RPS4X CXCL5 ZKSCAN1 PPIA ID1 CXCL2

Decreased expression (100):
- GAPDH (glyceraldehyde-3-phosphate dehydrogenase)
- TM4SF1 (transmembrane 4 L six family member 1)
- VIM (vimentin)
- HSPA5 (heat shock protein family A (Hsp70) member 5)
- UBC (ubiquitin C)
- HSP90B1 (heat shock protein 90 beta family member 1)
- TXNRD1 (thioredoxin reductase 1)
- PSD3 (pleckstrin and Sec7 domain containing 3)
- ASAP1 (ArfGAP with SH3 domain, ankyrin repeat and PH domain 1)
- SMURF2 (SMAD specific E3 ubiquitin protein ligase 2)
- AHNAK (AHNAK nucleoprotein)
- PABPC1 (poly(A) binding protein cytoplasmic 1)
- USP34 (ubiquitin specific peptidase 34)
- CD44 (CD44 molecule (IN blood group))
- IMMP2L (inner mitochondrial membrane peptidase subunit 2)
- NPM1 (nucleophosmin 1)
- HSPA9 (heat shock protein family A (Hsp70) member 9)
- SPAG9 (sperm associated antigen 9)
- ZFAND3 (zinc finger AN1-type containing 3)
- SFPQ (splicing factor proline and glutamine rich)
- POTEF (POTE ankyrin domain family member F)
- UAP1 (UDP-N-acetylglucosamine pyrophosphorylase 1)
- RPS27A (ribosomal protein S27a)
- APP (amyloid beta precursor protein)
- EIF4A1 (eukaryotic translation initiation factor 4A1)
- ACTG1 (actin gamma 1)
- FBXO11 (F-box protein 11)
- GBE1 (1,4-alpha-glucan branching enzyme 1)
- FMNL2 (formin like 2)
- ZMYND8 (zinc finger MYND-type containing 8)
- BCAR3 (BCAR3 adaptor protein, NSP family member)
- DST (dystonin)
- PRKDC (protein kinase, DNA-activated, catalytic subunit)
- JMJD1C (jumonji domain containing 1C)
- CTNNA1 (catenin alpha 1)
- TP63 (tumor protein p63)
- HNRNPA2B1 (heterogeneous nuclear ribonucleoprotein A2/B1)
- CAPRIN2 (caprin family member 2)
- RTN4 (reticulon 4)
- WARS1 (tryptophanyl-tRNA synthetase 1)
- ENO1 (enolase 1)
- SRPK2 (SRSF protein kinase 2)
- JUN (Jun proto-oncogene, AP-1 transcription factor subunit)
- PTK2 (protein tyrosine kinase 2)
- ZEB1 (zinc finger E-box binding homeobox 1)
- CMIP (c-Maf inducing protein)
- TBL1XR1 (TBL1X/Y related 1)
- ASAP2 (ArfGAP with SH3 domain, ankyrin repeat and PH domain 2)
- EMP1 (epithelial membrane protein 1)
- FUS (FUS DNA/RNA binding protein)
- DNAJC5 (DnaJ heat shock protein family (Hsp40) member C5)
- GSK3B (glycogen synthase kinase 3 beta)
- AGAP1 (ArfGAP with GTPase domain, ankyrin repeat and PH domain 1)
- ZSWIM6 (zinc finger SWIM-type containing 6)
- DYNC1H1 (dynein cytoplasmic 1 heavy chain 1)
- AP2B1 (adaptor related protein complex 2 subunit beta 1)
- P4HB (prolyl 4-hydroxylase subunit beta)
- SEMA3C (semaphorin 3C)
- EZR (ezrin)
- LRPPRC (leucine rich pentatricopeptide repeat containing)
- FLNB (filamin B)
- RCOR1 (REST corepressor 1)
- POLA1 (DNA polymerase alpha 1, catalytic subunit)
- RERE (arginine-glutamic acid dipeptide repeats)
- TRIO (trio Rho guanine nucleotide exchange factor)
- OGA (O-GlcNAcase)
- ITGB1 (integrin subunit beta 1)
- PDIA4 (protein disulfide isomerase family A member 4)
- SDC4 (syndecan 4)
- MKLN1 (muskelin 1)
- FNIP1 (folliculin interacting protein 1)
- TRIP12 (thyroid hormone receptor interactor 12)
- KPNA4 (karyopherin subunit alpha 4)
- MACF1 (microtubule actin crosslinking factor 1)
- ADAM17 (ADAM metallopeptidase domain 17)
- NPAS2 (neuronal PAS domain protein 2)
- CANX (calnexin)
- TAS2R14 (taste 2 receptor member 14)
- HSP90AB1 (heat shock protein 90 alpha family class B member 1)
- RAPGEF6 (Rap guanine nucleotide exchange factor 6)
- TOP1 (DNA topoisomerase I)
- BICD1 (BICD cargo adaptor 1)
- CFLAR (CASP8 and FADD like apoptosis regulator)
- ADARB1 (adenosine deaminase RNA specific B1)
- PCBP2 (poly(rC) binding protein 2)
- POLR2A (RNA polymerase II subunit A)
- SLC38A2 (solute carrier family 38 member 2)
- RAB7A (RAB7A, member RAS oncogene family)
- TNS3 (tensin 3)
- SMC4 (structural maintenance of chromosomes 4)
- FAF1 (Fas associated factor 1)
- ZBTB38 (zinc finger and BTB domain containing 38)
- RBM39 (RNA binding motif protein 39)
- RABGEF1 (RAB guanine nucleotide exchange factor 1)
- ZNF207 (zinc finger protein 207)
- TPT1 (tumor protein, translationally-controlled 1)
- EXOC4 (exocyst complex component 4)
- GLS2 (glutaminase 2)
- EHBP1 (EH domain binding protein 1)
- IPO7 (importin 7)

Set: Diammonium Glycyrrhizinate_MIA PaCa-2
Diammonium Glycyrrhizinate perturbation in MIA PaCa-2 cell line (Tahoe Therapeutics)
